Gene list: Typhoid Carriage Involves Shift GSE136893 1
Species: Mus musculus
Database: Enrichr library RNAseq Automatic GEO Signatures Mouse
Study: GSE136893
Set type: genes differentially expressed between conditions of a GEO RNA-seq study

Up-regulated or higher (250):
2300009A05Rik, Aadac, Abca8a, Abcd3, Abhd6, Acaa1b, Acat1, Acbd4, Acot1, Acsl1, Acsm3, Adamtsl5, Adh6-ps1, Adh7, Afmid, Aifm3, Akr1c14, Aldh5a1, Ampd1, Angptl6, Anks4b, Aox3, Aqp8, Arhgef9, Arrdc3,
Asic5, Aspn, Atad3a, Atosa, Atp5mc3, Atp7b, B4galnt3, C2cd4c, Ca1, Ca14, Ca3, Cabcoco1, Casq2, Ccl27a, Cd163, Cdadc1, Ces1d, Ces1e, Ces1f, Ces2a, Ces2g, Ces3b, Chchd10, Chp2, Cimap1b,
Cimip3, Cisd1, Cldn12, Clmb, Cnmd, Coq8a, Csad, Csrp3, Ctsf, Cyb5b, Cyc1, Cyp2a4, Cyp2c29, Cyp2f2, Cyp2u1, Cyp4a12b, Cyp4f13, Cyp4f14, Cyp7b1, Dbt, Dcaf6, Ddah1, Ddc, Ddo, Decr1,
Dhdh, Dixdc1, Dnase2b, Dync2h1, Ecsit, Ehbp1, Elovl3, Eml5, Epb41l5, Ephx2, Esrp2, Etfrf1, Ethe1, Etnppl, Evc, Exph5, Fabp1, Fam13a, Fbxo3, Fgf1, Fkbp4, Fmod, Fn3k, Fzd8, Gabarapl1,
Ggact, Galt, Ghr, Gid4, Glo1, Gm11340, Gm14267, Gpd1, Gpr12, H1f0, Hamp2, Hdac11, Hes6, Hnf1a, Homer2, Hsd17b2, Hsd3b2, Hsd3b3, Hsd3b5, Hspa9, Htra3, Igfals, Inmt, Jade1, Keg1,
Kifc2, Klb, Klhl2, Kyat1, L2hgdh, Lactb2, Larp1b, Leap2, Lipc, Lrrc17, Macrod1, Magix, Mamdc2, Map2k6, Gck, Mapk15, Mcrip2, Megf6, Mettl26, Mgll, Mlxipl, Mmaa, Mreg, Msrb2, Mtres1,
Mup10, Mup11, Mup12, Mup14, Mup16, Mup17, Mup19, Mup2, Mup20, Mup21, Mup3, Mup15, Mup7, Mup8, Mup9, Nat8f1, Ndufa5, Ndufaf1, Ndufb10, Ndufb9, Ndufs1, Ngef, Nherf2, Notum, Nr1d1, Nudt7,
Nxt2, Obox4-ps2, Obox4-ps3, Pah, Papln, Pard3, Pccb, Pdhb, Pdilt, Pdk2, Pfkm, Pgghg, Plekhb1, Pln, Pm20d2, Prok1, Ptgr2, Pyurf, Rassf3, Reln, Retsat, Rhobtb3, Rnf125, S100g, Scrn3,
Sdr9c7, Selenbp2, Serpina3c, Sgk2, Slc17a4, Slc22a28, Slc22a30, Mup1, Slc2a2, Slc60a2a, Slco1a1, Smad9, Sned1, Sntg2, Spata6l, Sphk1, Spsb4, Srd5a1, Strbp, Stxbp5l, Sucla2, Sucnr1, Sult2a8, Sult5a1, Syne1,
Syne2, Syt3, Syt9, Tars3, Them4, Timm9, Tlcd1, Tle2, Tmem144, Tmem35a, Tprkb, Trhde, Ttbk1, Ttll5, Ttr, Tymp, Ugt2a3, Ugt2b1, Upp2, Uqcc6, Wwc1, Zbtb44, Zfyve21, Zkscan1

Down-regulated or lower (250):
9930111J21Rik1, Ackr2, Acod1, Adgre5, Adora2a, Adrb2, AI607873, Aif1, Apbb1ip, Apol10b, Apol7c, Arhgap30, Arhgap45, Arid5a, Arrdc4, Art2a, Atf3, B4galnt4, Batf2, Bcl2a1a, Bcl2a1b, Birc3, Btnl5-ps, C5ar1, Calhm6,
Casp4, Ccdc69, Ccl2, Ccl5, Ccl8, Cd180, Cd22, Cd274, Cd28, Cd300c2, Cd3e, Cd4, Cd40lg, Cd48, Cd5, Cd52, Cd6, Cd83, Cdca7l, Cgas, Chi3l1, Clec2i, Clec4a1, Cst7, Cxcl10,
Cyria, Cyth4, Hrh2, Dock2, Elmo1, Evi2a, Fam78a, Fbxw17, Fcgr1, Fcgr3, Fcgr4, Fermt3, Fmnl1, Fpr2, Frmd8, Gbp8, Gfi1, Gimap3, Gimap7, Glipr2, Gm11478, Gm12185, Gm12250, Gm15821, Gm18301,
Gm19684, Gm5431, Gpr132, Gpr141, Gpr65, Grap2, Gsdmd, Gvin-ps2, Gvin-ps4, Gvin-ps5, Gvin-ps6, Gvin4, Gvin5, H2-DMa, H2-DMb1, H2-DMb2, H2-M2, H2-M3, H2-Q4, H2-Q5, H2-Q6, H2-Q7, H2-T10, H2-T24, H2bc15,
H2bc8, H4c4, Hcar2, Hcls1, Hjurp, Hk3, Hpse, Icos, Ifi203, Ifi211, Ifi44, Ifi47, Ikzf1, Il10ra, Il12rb1, Il12rb2, Il17ra, Il18r1, Il2rg, Insyn2b, Irf7, Itga4, Itgal, Itgb2, Itgb7,
Itk, Jak3, Kcna3, Kcna7, Kcnab2, Kcnd1, Klra2, Lat, Lck, Lcp2, Lilrb4a, Lilrb4b, Lpxn, Lrmda, Lst1, Ly9, Lyl1, Lypd8l, Map3k8, Map4k1, Marco, Mefv, Mgat5, Mndal, Ms4a6b,
Ms4a6c, Ms4a7, Ncf2, Nlrc5, Oas1a, Oas1b, Oas1g, Oas2, Or11a2-ps1, Or11a3-ps1, Or1o3, Or1o4, Orm2, Osmr, P2rx7, Parvg, Pced1b, Pdzrn3, Pik3cd, Plekhg4, Plekhm3, Plekho2, Podnl1, Pou2f2, Ppp1r18,
Prdm1, Prex1, Prkx, Psme2b, Pstpip1, Ptafr, Ptpn22, Ptpn7, Pvrig, Rac2, Rasal3, Rasgrp1, Rgs1, Rhoh, Rinl, Ripor2, Rnf157, Rsad2, Runx3, S100a4, Sash3, Scn2b, Sectm1a, Sema4d, Serpina3f,
Serpina3g, Serpina3h, Sh2d2a, Sirpb1b, Sirpb1c, Slamf1, Slamf7, Slamf8, Slc15a3, Slc20a1, Gda, Slc35f6, Slfn1, Slfn10, Slfn2, Slfn5, Slfn8, Snx20, Socs3, Sp100, Sp110, Sp140, Sp140l2, Spn, Stk10,
Stx11, Synj1, Tifa, Timd4, Tlr1, Tlr12, Tlr13, Tlr9, Tnfrsf14, Trac, Traf3ip3, Trbc1, Trim30a, Trim34b, Trpm2, Tspan32, Tuba8, Ubash3a, Ubd, Usp18, Was, Wipf1, Zbp1, Zc3h12d, Zmynd15
